Organism: Homo sapiens
Source: Enrichr library LINCS L1000 Chem Pert
Set type: genes differentially expressed after treatment with a drug or compound
Resource: https://clue.io/

Up-regulated or higher (153):
EHD1, HNF4G, ADCYAP1, CBFA2T2, CASP6, CAPN10, ARHGAP28, APEH, CLCNKB, FOXRED2, MEAK7, ERLIN1, NAXD, NPRL3, HEMK1, NOS3, CRISP1, TRIM13, CSHL1, GUF1, CLDN7, ATP6V1C1, CCHCR1, CLEC7A, ARHGAP33,
DTX2, INTS3, LILRB3, HOMER2, CA12, ARID5B, SYK, NUDT21, DICER1, DUSP5, JPT2, PHKB, DCAF10, ARID3B, FBXL12, NOTCH1, EMC7, AP2S1, FOSL2, CACYBP, PATJ, CLDN14, CPS1-IT1, ADH5, GPR12,
SMC1A, ARHGEF16, AOX1, CA14, C5, PCDH1, CHRDL1, AKR1C2, CDC45, RAC2, VWA7, CCDC144A, CCDC92, NPHS1, CACNG4, GZMA, NPM1, BCR, GLP2R, HIGD1B, HDC, HSD17B11, ARPC4, RHOV, ACTG1,
DSG2, AMDHD2, REG1CP, DPM2, EIF5A, COPS7A, PPFIBP2, CDHR1, TM2D3, GNB5, DENND5B, PRKAG2, KCNK1, DEFB1, ACO2, FSCN1, B9D2, XPNPEP2, ITGB5, PPARG, UBQLN2, TM9SF1, COL1A1, ATP11A, CFH,
PKP3, ARHGAP32, POLD4, PPP2R5D, CT62, FAAP100, ARHGAP35, GABRB3, UBE2C, CORIN, PTK2B, TAX1BP1, BNC2, FERRY3, GTPBP1, PRKAR1A, ASMT, ARHGEF3, IL13RA1, PPP1CA, DNAJC9, DDX18, MNAT1, ABL1, ALDOB,
SPACA9, CACNG5, BATF, FDFT1, TCERG1, PLS1, CCL25, DNMT3L, PNMA2, CHRNA9, EDA, RBM15B, ATP1A1, NPHP4, NPM3, AP3S2, BAP1, HBB, ARL2BP, UNC93B1, HLF, CREB1, CASKIN2, AK2, DERA,
RAP1GAP, MBNL2, CARMIL1

Down-regulated or lower (65):
- ACOT7 (acyl-CoA thioesterase 7)
- AKAP9 (A-kinase anchoring protein 9)
- ALDOA (aldolase, fructose-bisphosphate A)
- ANGPT2 (angiopoietin 2)
- ANKLE2 (ankyrin repeat and LEM domain containing 2)
- APMAP (adipocyte plasma membrane associated protein)
- ARTN (artemin)
- B4GALT1 (beta-1,4-galactosyltransferase 1)
- BBS4 (Bardet-Biedl syndrome 4)
- BCKDHB (branched chain keto acid dehydrogenase E1 subunit beta)
- CA3 (carbonic anhydrase 3)
- CALM3 (calmodulin 3)
- CAPN6 (calpain 6)
- CBLB (Cbl proto-oncogene B)
- CCNC (cyclin C)
- CD80 (CD80 molecule)
- CDC14B (cell division cycle 14B)
- CDK10 (cyclin dependent kinase 10)
- CEBPB (CCAAT enhancer binding protein beta)
- CENPN (centromere protein N)
- CHML (CHM like Rab escort protein)
- CLEC1B (C-type lectin domain family 1 member B)
- CLSTN1 (calsyntenin 1)
- CMPK1 (cytidine/uridine monophosphate kinase 1)
- COL1A1 (collagen type I alpha 1 chain)
- CPNE3 (copine 3)
- CRYBB1 (crystallin beta B1)
- CRYZ (crystallin zeta)
- CUL9 (cullin 9)
- CYP1A1 (cytochrome P450 family 1 subfamily A member 1)
- DCAF6 (DDB1 and CUL4 associated factor 6)
- DICER1 (dicer 1, ribonuclease III)
- ECEL1 (endothelin converting enzyme like 1)
- EID1 (EP300 interacting inhibitor of differentiation 1)
- ENPP1 (ectonucleotide pyrophosphatase/phosphodiesterase 1)
- ERAL1 (Era like 12S mitochondrial rRNA chaperone 1)
- FBLN2 (fibulin 2)
- FGFR3 (fibroblast growth factor receptor 3)
- FLJ11292
- GPRASP3 (G protein-coupled receptor associated sorting protein family member 3)
- GTF2E1 (general transcription factor IIE subunit 1)
- HLA-DRA (major histocompatibility complex, class II, DR alpha)
- HNRNPH2 (heterogeneous nuclear ribonucleoprotein H2)
- HUS1 (HUS1 checkpoint clamp component)
- IL16 (interleukin 16)
- ITCH (itchy E3 ubiquitin protein ligase)
- KCNJ12 (potassium inwardly rectifying channel subfamily J member 12)
- KIFBP (kinesin family binding protein)
- KPNA6 (karyopherin subunit alpha 6)
- KYAT3 (kynurenine aminotransferase 3)
- LINC01565 (long independently transcribed non-coding RNA 1565)
- LOC100508797
- NALF2 (NALCN channel auxiliary factor 2)
- NTRK2 (neurotrophic receptor tyrosine kinase 2)
- OXCT1 (3-oxoacid CoA-transferase 1)
- PLXND1 (plexin D1)
- PMM2 (phosphomannomutase 2)
- PODNL1 (podocan like 1)
- RAB27A (RAB27A, member RAS oncogene family)
- SMC4 (structural maintenance of chromosomes 4)
- STAT5B (signal transducer and activator of transcription 5B)
- SYNRG (synergin gamma)
- TJP1 (tight junction protein 1)
- TMEM230 (transmembrane protein 230)
- UBE2L6 (ubiquitin conjugating enzyme E2 L6)

Set: CPC006 LOVO 6H-perhexiline maleate-10.0
